# GSE104508_2_v_1_dnmt3a_mouse

Organism: Mus musculus (genes given as human orthologs)
Source: Harmonizome dataset RummaGEO Gene Perturbation Signatures
Set type: gene perturbation
Association: gene-gene perturbation associations by differential expression of genes across RNA-seq samples from NCBI GEO
Measurement: gene expression by RNA-seq

gfp pcdh cell line 3t3 l1 mature adipoyctes control vs shdnmt3a cell line 3t3 l1 mature adipoyctes dnmt3a knockdown (RummaGEO, )

Increased expression (1374):
AAR2, AASDH, ABCD3, ABCG1, ABCG2, ABHD13, ABHD14B, ABHD18, ABHD8, ABI3BP, ABLIM3, ABTB1, ACAA1, ACAA2, ACAD10, ACAT1, ACER2, ACOX2, ACOX3, ACP6, ACSF2, ACSL3, ACSM3, ACSM5, ACTR1A,
ACVR2A, ADAM10, ADAM33, ADAMTS10, ADAMTS5, ADAMTS6, ADARB1, ADCY5, ADCY7, ADD3, ADGRD1, ADGRF4, ADH1C, ADIPOR1, ADM, ADPRHL1, AFMID, AGFG2, AGGF1, AGMO, AGPAT2, AGT, AK2, AK3, AK4,
AKIRIN1, AKR1B1, AKT2, ALAD, ALDH1L1, ALDH3A1, ALDH3B1, ALDOA, ALG11, ALG2, ALKBH4, ALPL, AMER1, ANGPTL2, ANKH, ANKIB1, ANKRA2, ANKRD17, ANKRD23, ANKRD37, ANKZF1, ANO1, ANO10, ANP32A, ANTKMT,
ANXA5, AOPEP, AP1S1, AP2B1, AP4B1, API5, APLN, APMAP, APOA4, APOC3, APOD, APOL6, APPL2, AQP11, AQP8, ARF1, ARF3, ARF5, ARHGAP1, ARHGAP12, ARHGAP19, ARHGAP24, ARHGAP27, ARHGAP28, ARHGAP29,
ARHGAP6, ARHGEF6, ARID4A, ARL5A, ARMC1, ARPC1A, ARPP19, ARRB1, ARRDC3, ASB3, ASB8, ASPA, ASPH, ASPN, ASPNAT, ASTN2, ATE1, ATG101, ATG12, ATG13, ATG4A, ATG4D, ATL2, ATOSA, ATP1B1,
ATP1B3, ATP2A3, ATP5PO, ATP6V0E1, ATP6V0E2, ATP6V1A, ATP6V1E1, ATP8B4, ATP9A, ATXN10, AVL9, AZIN2, B3GAT3, B3GNT9, B4GALT1, B4GALT5, B4GAT1, BAALC, BABAM2, BAG5, BBX, BCAS3, BCKDK, BCL2L2, BCL6,
BET1L, BFAR, BHLHE40, BHLHE41, BICD2, BIN3, BLCAP, BLZF1, BMAL1, BMF, BMPER, BNIP3, BNIP3L, BOLA3, BPHL, BRCA1, BRD10, BRD7, BRIP1, BSDC1, BSG, BST2, BTBD19, BTD, C12orf57,
C16orf89, C19orf12, C19orf25, C1orf115, C1QTNF1, C1QTNF12, C1QTNF3, C1QTNF6, C1RL, C20orf173, C4orf17, C5orf22, C5orf34, C6orf47, C8orf48, C9orf50, C9orf78, C9orf85, CA9, CAB39L, CACFD1, CACNA1A, CACNA2D1, CACNB4, CACNG4,
CACUL1, CALCRL, CALHM2, CALM3, CAMK1D, CAMK2A, CAMK2B, CAPN3, CAPN6, CAPNS1, CAPZA2, CASP6, CAVIN3, CBLN3, CBX5, CCDC106, CCDC127, CCDC28A, CCDC3, CCDC42, CCDC6, CCDC8, CCN2, CCND3, CCNG2,
CCNI, CCNT1, CCPG1, CD151, CD27, CD274, CD36, CD53, CD81, CD82, CD93, CD99L2, CDC25A, CDC34, CDC42EP2, CDC42SE1, CDH26, CDHR1, CDHR2, CDK18, CDK2, CDK6, CDK8, CDKN2C, CDKN2D,
CDON, CDS2, CEP41, CES4A, CFAP68, CFAP97, CFH, CGNL1, CHD3, CHID1, CHMP1B, CHMP3, CHRNA2, CHST11, CHST15, CILP, CIPC, CIRBP, CISD3, CLCA2, CLCC1, CLCN3, CLDN12, CLDN15, CLEC14A,
CLIC6, CLK1, CLSTN3, CLTB, CLU, CMA1, CMAS, CMBL, CMTM4, CNOT8, CNPY4, CNST, COL10A1, COL11A1, COL12A1, COL15A1, COL3A1, COL4A5, COL5A2, COLEC12, COMP, COMT, COPB2, COPE, COPG1,
COPS2, COPZ2, COQ10A, COQ5, COQ8A, CORO2B, COX15, COX19, CP, CPA1, CPA2, CPA4, CPA5, CPM, CPQ, CPT1A, CPT1B, CREB3, CREBL2, CREBRF, CREG1, CRTAC1, CRY2, CSDE1, CSNK1D,
CSRP1, CSRP2, CTNNB1, CTNNBL1, CTNS, CTSA, CTSK, CWC22, CYB561A3, CYB561D1, CYB5B, CYB5D2, CYB5R3, CYLD, CYP2F1, CYP4B1, CYTH1, DAAM1, DARS2, DAZAP2, DAZL, DCAF17, DCAF4, DCAF6, DCAF7,
DCAF8, DCN, DCST2, DCUN1D4, DCXR, DDA1, DDAH1, DDB2, DDC, DDIT4, DEPP1, DERL1, DES, DGAT1, DGAT2, DHRS11, DIP2B, DIPK1A, DIPK2A, DIXDC1, DMD, DNAH3, DNAJA1, DNAJA4, DNAJC16,
DNAJC5, DNAJC5B, DNASE2, DNER, DNM1L, DPEP1, DPEP2, DPP3, DPT, DSTYK, DTX3, DTX4, DUSP10, DUSP22, DUSP9, DYRK2, DZIP3, E2F2, EBF2, ECM2, ECRG4, EDAR, EDC4, EDEM2, EFR3A,
EGLN1, EGLN3, EHHADH, EIF2B1, EIF2B2, EIF3H, EIF4B, ELF2, ELMO1, ELMO3, ELOVL5, ELP3, EMC3, EMC6, ENO2, ENPP2, ENPP3, ENPP5, ENSA, EPB41L5, EPG5, EPHA8, EPHX1, EPHX2, EPN3,
EPOR, EPS15, ERLIN2, ERLN, ERP29, ESRRA, ETFDH, EVA1C, EYA1, EYA3, EZH1, F13A1, FA2H, FAM107A, FAM107B, FAM114A1, FAM114A2, FAM117B, FAM162A, FAM89B, FBLN5, FBXO24, FBXO8, FBXW8, FDXACB1,
FEM1A, FGF1, FGF2, FGF21, FGR, FHIP1A, FHIP2A, FHIP2B, FIG4, FIGNL2, FKBP4, FLOT2, FMO2, FNDC3A, FNDC8, FOLH1, FOSL2, FOXO6, FSD2, FSTL1, FTL, FUCA1, FUT8, FXYD7, FYRD1,
FZD2, FZD8, G0S2, G2E3, G3BP2, GAB2, GABPB2, GALK1, GALNT11, GAPDH, GAS1, GASK1A, GATD1, GBA1, GBE1, GCDH, GCK, GDF5, GET3, GGT1, GGTA1, GHRH, GID8, GIPR, GJA1,
GLA, GLCCI1, GLRX, GLT8D2, GLTP, GLUL, GMIP, GML, GMPPA, GMPR, GMPS, GNAS, GOLGA1, GOLPH3, GOLPH3L, GOLT1B, GOPC, GPAM, GPAT2, GPBP1L1, GPC3, GPCPD1, GPD1L, GPN3, GPNMB,
GPR146, GPR15LG, GPR35, GPRC5B, GPRIN3, GPSM1, GPT, GPX7, GRAMD1B, GRTP1, GSN, GSTZ1, GUCD1, GXYLT2, GYS1, GYS2, H2AJ, H2AZ2, H6PD, HACD3, HADHA, HADHB, HAGHL, HBP1, HECTD3,
HERPUD1, HEXD, HHIP, HIF1A, HIGD1A, HIKESHI, HILPDA, HIPK1, HK2, HMG20B, HMGCL, HMGCLL1, HMGCS2, HNRNPA1, HNRNPUL1, HPGDS, HPS5, HR, HSD11B1, HSD17B11, HSD17B14, HSPA4L, HTRA1, HUS1, IBA57,
IDH2, IDUA, IER3, IFI27L2, IFI30, IFNGR2, IFT70B, IFT81, IGF2BP3, IGLON5, IGSF10, IGSF21, IL15RA, IL17RC, IL17RE, IL1RAPL1, IL2RA, IL36G, IL6R, ILRUN, IMPA2, INAFM2, INHA, INSIG2, INTS4,
IP6K3, IRAK2, ISCA1, ISCU, ISG20, IST1, ITGA1, ITGA9, ITGB5, ITGB8, ITGBL1, ITIH3, ITM2B, ITPR1, ITPR2, IVD, JMJD1C, JMJD6, JUND, KAT2B, KBTBD11, KCNC2, KCNJ15, KCNK3, KCNMA1,
KCTD19, KCTD5, KDELR1, KDELR3, KDM3A, KDM5A, KHDC4, KHK, KIAA0040, KIAA0232, KIAA1191, KIAA2013, KIF26A, KIF6, KIFBP, KLC2, KLF15, KLHDC10, KLHL24, KLHL26, KLHL30, KLHL33, KLHL5, KPNA6, KRT36,
L3MBTL2, LAMA2, LAMC2, LAPTM4A, LAPTM4B, LARP4B, LBP, LCTL, LDB1, LDHA, LDHB, LDHD, LDLRAD3, LDLRAD4, LDLRAP1, LEO1, LEPROTL1, LGALS12, LGALS3BP, LGALS9, LGI4, LHFPL1, LIMD2, LIME1, LIMK1,
LIMK2, LIMS2, LIPA, LIPG, LIX1L, LMAN1L, LMBR1L, LMCD1, LMOD1, LONP2, LOX, LPIN2, LPIN3, LRP6, LRRC14, LRRC17, LRRC45, LRRC51, LRRC75B, LRWD1, LSP1, LTA4H, LTAP1, LUC7L3, LUM,
LY6E, LYSMD1, MACO1, MAF, MAF1, MAGED2, MAMDC2, MAN1B1, MAP1LC3B, MAP2K1, MAP3K1, MAP3K3, MAP4K4, MAP4K5, MAP7D2, MAPK14, MAPKAPK2, MAPT, MARCHF2, MARVELD1, MATN2, MATN4, MB, MBD2, MBNL1,
MBP, MC2R, MEAK7, MED12L, MED9, MEDAG, MEGF9, MEIS2, MESD, METRNL, METTL21A, MFAP4, MFGE8, MFSD12, MGLL, MGP, MICAL2, MIF, MIF4GD, MIMS2, MITF, MLANA, MLPH, MMD, MME,
MMP13, MMP2, MMP27, MOB3C, MOV10, MPDZ, MPP7, MPV17L2, MR1, MRGBP, MRGPRF, MRNIP, MRPL28, MRPL44, MSI2, MSRA, MTCH1, MTHFD1L, MTO1, MTTP, MTURN, MTX1, MVB12A, MXD4, MXI1,
MXRA7, MXRA8, MYH10, MYH11, MYLIP, MYLK, MYO5C, MYORG, NAAA, NAALAD2, NAGLU, NARF, NAT9, NCAN, NCAPH2, NCK1, NDN, NDRG1, NDRG3, NECAP1, NEDD9, NELFB, NHLRC3, NID2, NINL,
NKIRAS2, NME3, NNT, NOD2, NOSIP, NOX4, NPEPPS, NPFFR1, NPNT, NR3C1, NR3C2, NRBP1, NREP, NRN1, NSMCE4A, NTRK3, NUBP2, NUDT12, NUDT13, NUDT7, NUP107, NUPR1, NUS1, NXF1, NXN,
OAF, OAS3, OAZ1, OAZ2, OGFOD3, OGFR, OGN, OLFML3, OLR1, OMD, ORAI3, ORMDL3, OS9, OSBPL9, OSGEPL1, OST4, OSTM1, OSTN, OTOF, P2RX1, P2RX4, P2RX7, P4HA1, P4HA2, P4HB,
PABIR2, PAFAH1B2, PAFAH1B3, PALD1, PALMD, PAPPA, PAPPA2, PARM1, PARP3, PARP9, PBX2, PCBP2, PCDH17, PCOLCE, PDCD4, PDE1A, PDE1B, PDE4B, PDE4D, PDE7A, PDGFRA, PDIA6, PDK1, PDK3, PDK4,
PDLIM5, PDP2, PDPK1, PDXK, PDXP, PDZRN3, PEA15, PEDS1, PEG10, PEX19, PEX26, PEX39, PEX5L, PFDN5, PFDN6, PFKFB1, PFKFB4, PFKL, PFKP, PGAM1, PGK1, PGM1, PGP, PGPEP1, PHAF1,
PHEX, PHF21A, PHKB, PHKG2, PIAS1, PIGBOS1, PIGC, PIGL, PIGM, PIGQ, PIK3C2G, PIK3IP1, PIK3R1, PIK3R2, PIK3R3, PJA2, PKDCC, PKIG, PKM, PLA2G2E, PLA2G7, PLAG1, PLCB4, PLCE1, PLEKHA2,
PLEKHB2, PLGRKT, PLIN3, PLOD1, PLOD2, PLPP1, PLSCR2, PLTP, PLXNB3, PMP22, PMPCA, PNISR, PNLIPRP1, PNPLA5, PNRC1, POLR3G, POMGNT2, POSTN, PPARGC1A, PPIF, PPM1H, PPOX, PPP1R21, PPP1R3B, PPP1R3C,
PPP1R3D, PPP2R2D, PPP2R3A, PPP2R5A, PPP2R5C, PPP6R3, PPTC7, PRDX4, PRDX5, PRELID1, PREX2, PRKACA, PRKCD, PRODH, PRP4K, PRPF19, PRPF6, PRR13, PRR14L, PSKH1, PSMD8, PSME3IP1, PTCH2, PTGFR, PTGIS,
PTK2B, PTN, PTOV1, PTPN4, PTPRE, PURA, PUS10, PXMP4, RAB24, RAB3A, RAB3IL1, RAB44, RAB5C, RAB8B, RABEP2, RAC1, RAD51D, RALGDS, RALY, RANGAP1, RAPGEF2, RAPSN, RARRES2, RASGRF2, RASSF4,
RASSF6, RASSF7, RBBP9, RBIS, RBL2, RBM4, RBMS2, RCOR2, RDH10, RDH16, RECQL, RELCH, REN, RETREG3, RFTN2, RFX5, RGL1, RGMB, RGS4, RHOBTB3, RIC1, RIGI, RIN2, RND2, RNF112,
RNF122, RNF141, RNF145, RNF181, RNF19A, RNF4, RNF7, RPIA, RPN2, RSBN1, RSRC1, RSRP1, RTKN, RTN3, RTP4, RUBCN, S100B, SAMTOR, SAP18, SAP30, SARAF, SBSN, SCG2, SCML4, SCRN3,
SDC3, SDC4, SDCBP, SDF2, SDF4, SEC11A, SEC11C, SEC14L1, SEC16B, SEC22B, SEC23A, SEC23IP, SEC24C, SELE, SELENOP, SEMA3A, SEMA3B, SEMA3C, SEMA3G, SEMA5A, SEMA6D, SEPSECS, SEPTIN10, SEPTIN6, SEPTIN8,
SERF2, SERPINE1, SERPINH1, SERTAD4, SETBP1, SETD5, SETD7, SETDB1, SF3B1, SF3B5, SFI1, SFT2D3, SH3D19, SH3TC2, SHISAL2A, SHPRH, SIAE, SIGLEC15, SIN3B, SIX4, SLAMF9, SLBP, SLC12A6, SLC16A1, SLC19A2,
SLC22A2, SLC22A4, SLC24A3, SLC25A19, SLC25A20, SLC25A29, SLC25A30, SLC25A34, SLC25A42, SLC25A44, SLC26A1, SLC29A1, SLC2A1, SLC2A9, SLC30A9, SLC35A2, SLC35B4, SLC35E2B, SLC37A4, SLC38A1, SLC39A13, SLC40A1, SLC4A4, SLC5A7, SLC67A2,
SLC6A2, SLC6A6, SLC8B1, SLCO2B1, SLPI, SLU7, SMARCD2, SMC3, SMC4, SMIM1, SMIM12, SMPD2, SMUG1, SNAP25, SNAP29, SNAP47, SNAPIN, SNCG, SNED1, SNN, SNRK, SNRNP70, SNTA1, SNX14, SNX24,
SOAT1, SOWAHC, SPAAR, SPARC, SPARCL1, SPG7, SPNS2, SPON2, SPOP, SPP1, SPRYD4, SPTBN5, SRL, SRPK1, SRPX2, SRSF5, SSH2, SSR2, ST13, ST3GAL4, ST3GAL5, ST6GAL1, ST6GALNAC6, STAB2, STARD7,
STAT1, STAT6, STEAP3, STEAP4, STIMATE, STK10, STK11IP, STK25, STOM, STOML2, STRADB, STT3A, STX12, STX5, STYXL2, SUMF1, SUMO3, SUPT5H, SURF4, SUSD3, SVIL, SWI5, SYN2, SYNGR2, SYNPO2,
SYPL2, SYT14, SYTL2, TAF10, TAF11, TAFAZZIN, TAPT1, TAX1BP3, TBC1D20, TBC1D23, TBC1D4, TBC1D8B, TBCK, TBK1, TBL2, TCF25, TDRD9, TEC, TECR, TENT4B, TFR2, TGFB3, TGFBI, TGFBR3, TGM2,
THBS2, THRSP, TIMM17B, TINAGL1, TJP1, TK2, TLCD3B, TM2D2, TMCC1, TMED7, TMEFF2, TMEM116, TMEM123, TMEM129, TMEM135, TMEM156, TMEM164, TMEM167B, TMEM170B, TMEM175, TMEM179B, TMEM203, TMEM230, TMEM234, TMEM248,
TMEM45A, TMEM60, TMEM64, TMEM65, TMEM82, TMEM86A, TMEM97, TMIGD1, TMIGD3, TMSB4X, TMT1B, TMX4, TNFAIP8, TNFRSF18, TNFRSF1B, TNFRSF25, TNKS, TNKS2, TNR, TNS4, TOLLIP, TOR4A, TP53INP1, TPI1, TPST1,
TRADD, TRAF6, TRAPPC11, TRAPPC3, TRAPPC6A, TRIM24, TRIM29, TRIM67, TRIP6, TRMT2B, TRPV1, TRPV3, TSC22D3, TSPAN17, TSPAN3, TSPYL2, TTC38, TUSC2, TWSG1, TXNDC12, TXNIP, TXNRD3, TYK2, UBA7, UBE2H,
UBP1, UBTD1, UCK1, UGP2, UHMK1, UNC119, UNG, UQCC3, UQCC5, UROC1, USE1, USF2, USP25, USP3, USP33, VAMP1, VAMP3, VAMP5, VEGFD, VGLL4, VHL, VMAC, VOPP1, VPS25, VPS37A,
VPS39, VPS53, VPS72, VSIR, WASHC4, WBP1, WDR35, WDR37, WDR76, WEE1, WIPI2, WWOX, XDH, XPC, XRCC3, XTBD1, YIF1A, YIPF1, YIPF2, YIPF3, YPEL1, YPEL2, ZBED4, ZBTB38, ZBTB43,
ZBTB46, ZBTB5, ZC3H7A, ZCCHC24, ZDHHC16, ZDHHC6, ZDHHC7, ZEB1, ZFAND3, ZFP91, ZFYVE21, ZHX3, ZMAT2, ZMYND12, ZNF292, ZNF410, ZNF414, ZNF436, ZNF438, ZNF449, ZNF512, ZNF608, ZNF740, ZWINT

Decreased expression (1123):
AACS, AARS1, AATF, ABCA5, ABCB1, ABCB10, ABCB7, ABCC4, ABCD2, ABHD2, ABHD5, ABITRAM, ABTB2, ACAD9, ACAP2, ACSL1, ACSL4, ACTA2, ACTB, ACTG1, ACTR3, ADAM17, ADAM23, ADAMTS14, ADAMTSL4,
ADGRA2, ADGRB2, ADGRL1, ADIPOR2, ADPRH, ADRB3, ADSS2, AEBP2, AEN, AFF1, AGPAT3, AGPS, AHCTF1, AHNAK, AHNAK2, AIDA, AKR1A1, ALDH6A1, ALG10, ALKBH1, ALKBH8, ALMS1, AMN, AMN1, AMOTL2,
ANGPTL4, ANK2, ANKLE1, ANKRD1, ANKRD13C, ANKRD28, ANLN, ANTXR1, ANXA2, ANXA3, ANXA7, AP5S1, APCDD1, APEX1, APOBEC1, APP, APPBP2, APPL1, APRT, ARF6, ARHGAP35, ARHGEF2, ARID3B, ARID5A, ARID5B,
ARL4A, ARL5B, ARMCX1, ARMCX2, ASAP2, ASNS, ASPM, ASPSCR1, ASS1, ASXL1, ASXL2, ATAD2B, ATF1, ATF3, ATF4, ATIC, ATM, ATOH8, ATP13A3, ATP2A2, ATP5F1B, ATP6V0A1, ATP6V1B2, ATP8A2, ATP8B2,
ATR, ATRN, ATXN1, AZGP1, AZIN1, B3GLCT, BACE1, BAG1, BAG4, BARD1, BASP1, BBS4, BCAT1, BCL10, BCLAF1, BEND6, BICC1, BID, BIRC2, BLTP3B, BMPR1A, BMPR2, BOC, BPNT1, BRD2,
BRI3BP, BROX, BRSK1, BTG2, C18orf54, C1GALT1, C6orf141, C6orf62, C8orf76, C9orf72, CABIN1, CACNA1G, CALCOCO1, CALD1, CAMK1, CAMKK2, CANX, CAPG, CAPN7, CAPRIN2, CAPZA1, CAV1, CBR3, CCAR1, CCDC137,
CCDC186, CCDC22, CCDC24, CCDC50, CCDC80, CCDC88A, CCDC91, CCL17, CCL2, CCN1, CCN4, CCNA2, CCNB1, CCND1, CCNL1, CCNY, CCSER2, CCT4, CD109, CD276, CD44, CD47, CD68, CDC37, CDC73,
CDH11, CDK14, CDKAL1, CDR2L, CDSN, CDT1, CDV3, CEBPD, CEBPG, CEBPZ, CENPE, CENPF, CEP170B, CEPT1, CERS2, CERS6, CFAP47, CFB, CFD, CHAC1, CHAF1B, CHCHD10, CHCT1, CHD1, CHFR,
CHIC2, CHKA, CHM, CHML, CHMP4B, CHP1, CHSY1, CHTF18, CILK1, CIP2A, CISH, CKAP2L, CKAP4, CLCF1, CLCN5, CLCN6, CLIC4, CLMP, CLOCK, CLPTM1L, CLSPN, CLTC, CNBD2, CNDP2, CNN2,
COA5, COASY, COL20A1, COMTD1, COP1, COPZ1, COQ6, COX6C, CPD, CPEB2, CPED1, CPOX, CPSF6, CPT2, CREB1, CRIM1, CSF1, CSF2, CSNK1A1, CSNK1G3, CTNNA1, CTSL, CTXND1, CUL1, CUL3,
CUL5, CXCL12, CXorf38, CYB5R1, CYC1, CYP1B1, CYP51A1, DBF4, DBI, DBT, DCP2, DCTD, DCTN4, DDIT3, DDR2, DDX21, DDX50, DDX6, DEGS1, DENND2D, DENND6A, DGKH, DHX15, DIAPH3, DIS3,
DLG1, DMTF1, DNA2, DNAJA3, DNAJB6, DNAJC10, DNAJC25, DNMT3A, DNTTIP2, DOCK11, DPYSL3, DR1, DRAM1, DST, DTL, DUSP1, DUSP5, DUSP6, DYNC2H1, E2F3, EARS2, EBAG9, ECHDC3, ECT2, EDEM1,
EDEM3, EEA1, EEF1AKMT2, EFEMP2, EGFLAM, EGR1, EGR2, EGR3, EHD1, EI24, EIF1AX, EIF2S2, EIF2S3, EIF3A, EIF4A1, EIF4EBP1, EIF5, ELOVL6, EML1, ENDOD1, ENOX2, ENPP6, EPHA2, EPRS1, EPS8,
EPS8L3, ERCC6L, EREG, ESD, ESYT2, ETS1, ETS2, EVI5, EXO1, EXOC4, FABP4, FADS3, FAM110C, FAM131B, FAM13B, FAM149A, FAM171B, FAM204A, FAM219A, FAM3C, FAM76A, FANCD2, FANCM, FARSB, FAT1,
FBLN1, FBLN2, FBXL3, FBXO11, FBXO45, FGFR2, FGFRL1, FHL2, FITM2, FLNA, FLNC, FLOT1, FMNL2, FMR1, FNBP1L, FNDC3B, FOS, FOXJ3, FOXM1, FRK, FRMD6, FRYL, FSAF1, FSIP1, FUT7,
FYN, G3BP1, GABBR1, GADD45A, GADD45B, GADD45G, GAPVD1, GARS1, GCLM, GHRL, GHSR, GLUD1, GM2A, GNA11, GNB1, GNB4, GNL3, GNPNAT1, GNPTAB, GOLGA7, GOLIM4, GPAT3, GPATCH4, GPR180, GPR85,
GPX1, GRAMD1C, GREM1, GREM2, GRHL1, GRHL3, GRWD1, GSPT1, GTF2A1, GXYLT1, H1-1, H1-5, H3C1, H3C13, HACD2, HAP1, HAPSTR1, HAT1, HDGFL3, HDX, HEATR3, HEATR6, HELLS, HHIPL1, HIBADH,
HIC1, HIVEP3, HMGA1, HMGA2, HMGCS1, HMOX1, HNRNPAB, HNRNPLL, HNRNPU, HPX, HRAS, HSD17B10, HSD17B7, HSPA9, HSPB8, HSPBAP1, HSPG2, HVCN1, HYCC1, IARS1, IBTK, ICAM1, ID1, ID2, ID3,
IDH3B, IER2, IER5, IER5L, IFRD1, IGF1, IGFALS, IL13RA1, IL17RA, IL1RAP, IL20RB, IL33R, IL36R, IL4R, IL6, IL6ST, IMPG2, INHBA, INO80, INO80C, INSYN1, INTS10, IQGAP3, IRF2, IRF2BP2,
IRS1, IRS2, IRX3, ISG20L2, ITGAV, ITIH4, ITPRIPL2, IWS1, JAK1, JAK2, JUNB, KCNN4, KCTD15, KDM4C, KDM7A, KIF11, KIF15, KIF18B, KIF20B, KIF23, KIF4A, KIF5B, KIFAP3, KLF10, KLF5,
KLF6, KLHL13, KMT5A, KPNA1, LAMA4, LAMC1, LAMP1, LEMD2, LGALSL, LGMN, LIF, LIFR, LIMS1, LMBRD2, LMNA, LOXL3, LOXL4, LPGAT1, LPL, LPP, LRG1, LRP1, LRP11, LRP8, LRRC58,
LRRC8B, LRRC8C, LRRC8D, LRRFIP1, LRRK2, LRRN4, LSM14A, LTBP3, LTBR, LXN, LY75, LYST, MADCAM1, MAFK, MAK16, MAOA, MAP3K14, MAP3K2, MAP3K20, MAP3K6, MAP6, MAPK6, MARCKSL1, MAST4, MAT2A,
MCFD2, MCM5, MCM6, MCU, MDM2, MED13, MED14, METAP2, METTL16, METTL25, MFHAS1, MFSD1, MGA, MICALL2, MID1IP1, MINDY2, MKI67, MMP28, MMP9, MMS22L, MND1, MOSPD1, MRI1, MRPL51, MRPS18B,
MRPS6, MSANTD4, MSH6, MSN, MTDH, MTHFD2, MTRR, MVK, MX1, MYC, MYCBP2, MYL6, MYL9, MYNN, MYO9A, NAA60, NAB2, NABP1, NAPA, NARS1, NAV2, NBEA, NCAPG, NCKAP1, NCLN,
NCOA1, NCS1, NDUFB11, NECTIN3, NEK10, NEK2, NEXN, NF1, NFKB1, NFKB2, NFKBIE, NFXL1, NGF, NHERF2, NIBAN2, NKRF, NKTR, NLRP3, NMD3, NOC3L, NOL10, NOL9, NOP16, NOP2, NOP56,
NOP58, NOPCHAP1, NOS3, NPC2, NPDC1, NPM1, NQO1, NR1D1, NRBF2, NRCAM, NRG1, NRIP1, NRP1, NSD1, NSF, NSUN2, NSUN4, NT5C3B, NT5M, NUCLEOLIN, NUDT19, NUF2, NUFIP2, NUP160, NXPE3,
OGG1, OLFML2B, OR4E2, OSMR, P2RX3, P4HA3, PA2G4, PAIP2B, PAK1, PAK3, PALS1, PALS2, PAQR4, PARD3, PARL, PBRM1, PCDH19, PCDH7, PCDHB14, PCDHGA11, PCDHGA12, PCYOX1L, PDCL3, PDGFC, PDHA1,
PDLIM7, PDRG1, PDZD8, PEAK1, PEAR1, PELI1, PGAM5, PGAP1, PHAX, PHF10, PHGDH, PHKG1, PHLDB2, PIEZO1, PIGN, PIK3CA, PIK3CB, PIK3R5, PIM3, PIMREG, PIP4K2B, PITPNA, PITRM1, PKD2, PKN1,
PKNOX1, PLAAT3, PLAU, PLAUR, PLCB1, PLEC, PLEKHA8, PLEKHG2, PLIN1, PLK2, PLPP3, PLS3, PMEPA1, PMVK, PNMA1, PODNL1, POLA1, POLD1, POLE, POLH, POLI, POMGNT1, PPA1, PPFIA1, PPIP5K2,
PPP1R12A, PPP1R15A, PPP1R7, PPP4R3A, PPRC1, PPT2, PRC1, PRDM4, PRDX2, PRDX3, PRG4, PRKAA2, PRKAB1, PRKG2, PRKX, PRLR, PRMT1, PRMT3, PRMT5, PRNP, PROS1, PRPF40A, PRPS1, PRRX2, PRSS23,
PSD, PSMC1, PSMC6, PSMD11, PSMD2, PSRC1, PTAR1, PTCD2, PTGES, PTGIR, PTP4A1, PTPN12, PTPN21, PTPN9, PTPRM, PTPRN, PTX3, PURB, PYGM, RAB31, RAB32, RAB7B, RACGAP1, RAD50, RAE1,
RAI14, RALGAPA1, RALGAPA2, RANBP1, RAPH1, RASA1, RASAL2, RASL11A, RASSF1, RASSF10, RB1CC1, RBBP4, RBBP8, RBL1, RBM22, RBM26, RBM6, RBPJ, RC3H2, RCBTB1, RCHY1, RCL1, RCN1, RCOR1, RELB,
RESF1, RETN, REV3L, RGS16, RHOJ, RHOQ, RHOT1, RIOK3, RMND5A, RMP64, RND1, RNF103, RNF213, ROCK2, RPL10A, RPL12, RPL13, RPL3, RPLP2, RPS24, RPS27A, RPS6KA3, RPS6KB1, RPSA, RRAGC,
RRAS2, RRM2, RRM2B, RRP12, RRP8, RRP9, RRS1, RSL1D1, RUFY3, RUNX1, S1PR2, SACK1D, SACK1G, SACS, SAMD5, SAMD8, SAMHD1, SASH1, SAV1, SC5D, SCO1, SCRT2, SDHA, SECISBP2L, SENP6,
SEPHS1, SEPHS2, SEPTIN11, SERAC1, SERBP1, SERINC3, SERTAD1, SET, SETD2, SETX, SF3B3, SFXN1, SH2B3, SH3PXD2A, SH3TC1, SHMT2, SHOX2, SHROOM4, SIRT1, SLC12A2, SLC18A1, SLC1A3, SLC1A5, SLC25A25, SLC25A3,
SLC25A37, SLC25A5, SLC30A1, SLC31A1, SLC35B3, SLC35D2, SLC35E3, SLC35F5, SLC38A10, SLC39A14, SLC39A6, SLC39A7, SLC3A2, SLC43A3, SLC44A1, SLC46A3, SLC49A3, SLC4A7, SLC5A3, SLC6A8, SLC6A9, SLC7A1, SLC7A11, SLC7A5, SLC7A6,
SLC9A6, SLF2, SLIT2, SLMAP, SLTM, SMAD2, SMAD7, SMC2, SMC5, SMC6, SMCHD1, SMG6, SMG7, SMNDC1, SMURF1, SNAP23, SNPH, SNX5, SOCS2, SOCS4, SOD2, SON, SPAST, SPRED1, SPRY2,
SPRY4, SPRYD7, SPTY2D1, SQSTM1, SRF, SRRT, SRSF3, SRSF6, SRXN1, SSB, SSBP2, SSR1, ST7, ST7L, STAM, STARD3NL, STAU2, STBD1, STEAP2, STMN1, STRN3, STX11, STX3, SUV39H2, SYCP2,
SYNCRIP, SYNE1, SYPL1, TACC1, TADA3, TAF12, TAF13, TAF15, TAF1D, TAGLN, TANC1, TANGO6, TARBP1, TARS1, TARS2, TASOR2, TATDN2, TBC1D31, TBX15, TCEA1, TCERG1, TCF19, TCOF1, TEAD1, TENM4,
TFE3, TGFB1I1, TGFB2, TGFBR1, TGIF1, THBD, THBS1, TIFA, TIMP1, TIMP4, TJAP1, TLCD2, TLNRD1, TLR2, TM4SF1, TM9SF4, TMA16, TMEFF1, TMEM120B, TMEM127, TMEM134, TMEM209, TMEM236, TMEM260, TMEM62,
TMTC3, TMTC4, TNC, TNFRSF12A, TNFRSF1A, TNFSF13B, TOP2A, TOPORS, TOR3A, TP53, TP63, TPBG, TPPP3, TPR, TPRKB, TPX2, TRA2B, TRAF2, TRAM1L1, TRIB1, TRIB3, TRIM25, TRIM33, TRIM46, TRIM47,
TRIM8, TRIQK, TRMT6, TSC22D2, TSPAN4, TSPAN9, TSPO, TSR1, TTC13, TTC19, TTC39B, TTLL7, TTN, TTPAL, TUBA1A, TUBA1B, TUBA1C, TUBB, TUBB2A, TUBB4B, TUBB6, TULP3, TXNL4A, TXNRD1, TYMS,
UBA6, UBE2Z, UBR3, UCK2, UGGT2, UHRF1, UNC5C, UPP1, UPRT, UQCRC1, USP12, USP24, USP27X, USP34, USP36, USP48, USP6NL, UVRAG, VASH2, VASN, VCAN, VCL, VIM, VPS41, VRK3,
WARS2, WASF1, WASHC5, WDR36, WDR41, WDR43, WDR55, WDR73, WDR74, WDR77, WNT2B, WWC1, WWTR1, XBP1, XPNPEP3, XPOT, XXYLT1, YKT6, YLPM1, ZBTB2, ZBTB37, ZBTB41, ZBTB49, ZC3H12C, ZDHHC13,
ZDHHC17, ZDHHC21, ZDHHC5, ZEB2, ZFP36, ZFP57, ZFP62, ZFR, ZFYVE16, ZMYM4, ZNF317, ZNF365, ZNF382, ZNF451, ZNF593, ZNF598, ZNF639, ZNF664, ZNF800, ZNHIT6, ZSCAN25, ZSWIM4, ZYX

Study: GSE104508
Link: https://rummageo.com/term-search?q=GSE104508
